ADRA1A
Homo sapiens, Enrichr library LINCS L1000 CRISPR KO Consensus Sigs

Set type: genes differentially expressed after knockdown, knockout, mutation or overexpression of the named gene
Resource: https://maayanlab.cloud/sigcom-lincs/#/Download

Up-regulated or higher (246):
ASPN, OAS1, LPAR2, SERPINA1, FBLN1, KRT16, CAV2, C7, ADAMDEC1, FN1, C1S, ADORA2B, ITGA6, SLCO4A1, PMP22, PLA2G2A, JUNB, GCNT3, ACTB, ACTN4, COL6A2, FGG, MMP2, AKR1C2, PFN2,
NID1, LGALS3BP, AMIGO2, PARP12, SLN, CEBPB, RNPS1, PBX1, GIMAP5, STXBP2, MOCOS, CXCL13, AXL, COL15A1, GIMAP4, CLEC2B, ANO1, PDLIM5, SOX9, TRIM16, GALNT6, PLAC8, CD36, GSN, LYZ,
FLNA, TM4SF1, A2M, CCL2, EGLN3, DGKD, SCARB2, ATP9A, ZEB1, PGD, GABRE, ALDH1A1, ETS2, HHEX, PAFAH1B1, CDA, SDC4, TAGLN, KRT14, PRDX2, CCN1, ADO, OAS3, LY96, KYNU,
NXN, COL14A1, GBP1, CDIPT, ABCC1, ASNS, PDGFD, CD53, CXCL11, GOLGA8A, TGFBI, THBS4, TXNL1, FMOD, ANXA5, ADRA2A, TNFSF10, SRC, ID1, C1QA, CCL19, ARNT2, IL1RN, PHB2, WDR7,
DES, STAB1, COL5A1, AIM2, ADIPOQ, ABLIM3, PLTP, REC8, PLVAP, HK2, BST2, CST3, CNN3, MTA1, SULT1A1, TMEM165, TMEM45A, DPYSL3, EGR1, EGR2, IFI27, TRIB3, AKR1C3, BSG, PLIN1,
ACKR3, LUM, INHBB, TCF4, NCAM1, FOXO1, MFAP4, S100A2, PHACTR2, TYMP, CCL8, MSX1, IL32, CADM1, CASP8, MTUS1, ACKR1, IFI6, RPN2, GBP2, S100A4, DUSP5, TIMP1, CXCL9, NLRP2,
GPX2, FILIP1L, ANXA3, CASQ2, IL18, ISG15, C1QB, SPARCL1, SERPINB5, CCR1, GRK5, CIDEC, PDLIM7, IGHMBP2, TIMP3, COL4A5, C1R, MAN2A1, GEM, ZCCHC2, DNAJA3, ENO2, SOX11, VWF, FABP4,
CSF1R, LBH, ZNF532, NR4A1, RELB, ABCC3, NIT1, COL3A1, OAS2, CD70, AKR1C1, RGL1, TCIM, ID3, KRT17, TNS3, CCR5, CXCL10, NDFIP1, NNMT, SH3BGRL, SNX7, ADH1B, UBR4, PITX1,
CHIC2, SPINK1, LAPTM4B, CILP, AMOTL2, HSD17B2, EPHA2, IDO1, DMBT1, CA2, LEPROTL1, ATP9B, NMU, LAMB3, GNA11, RGS5, AGR2, CD163, CD40, MAPK6, IFI44L, TGFB1, GNAS, MEX3D, MUC5B,
RIN2, CD93, IFI44, AOC3, SYNPO, FOXF1, AKR1B10, PDLIM3, OASL, CFD, SLC16A1, GZMA, UBE2I, GOLM1, HSPG2, FHL2, COL6A1, IFIT3, NPC1, CAV1, ASAP1

Down-regulated or lower (249):
MAP7, SLC17A3, ASRGL1, CRYM, AHCY, FXYD2, DPEP1, BLNK, ACOT13, GPM6A, TSPYL5, IGLL1, FGFR4, EIF1AY, VAV3, PAH, SDF2L1, ABHD11, LEFTY1, ADD3, SH3YL1, CDC20, TUBB2A, PENK, RUBCNL,
HERPUD1, CA12, SLC4A4, WIPI1, CARMIL1, SYT1, ETNPPL, SLC27A2, TFPI2, MME, ANGPT1, SCG3, PTHLH, TRPM3, ACAT2, CLDN10, CLEC11A, ZNF329, UPB1, EAF2, MUC16, DDAH2, GCAT, B9D1, IDH2,
PCCA, MLF1, FAM107A, PTX3, SLC15A2, ITM2C, HOXC10, SIRT5, SPON1, UCHL1, DOK5, CLDN3, ALDH5A1, TXNIP, OGA, FGF1, TEX30, GNAL, RDH11, ALCAM, CYP51A1, GAS6, MAP9, HSPA2, HADH,
RAB40B, DIPK1A, SLC3A1, ZSCAN18, SLC6A12, ECI2, DNTT, SLC16A4, CORO2B, MAP1A, PLG, PTH1R, SNCA, ALDH1L1, FDPS, SLCO4C1, NEFM, DDX3Y, BHMT, PHACTR1, TMT1A, RCN1, NVL, RGS1, CPM,
EHHADH, TFDP2, SNAP25, SLC27A5, OGDHL, CYP1B1, RAB25, CXCL8, KRT19, BPHL, ZBTB18, SYBU, CHL1, IQCK, QPCT, IGFBP2, IRX5, RPS4Y1, GRB7, VPREB1, VCAN, CD81, GNG7, LIPC, BCL11A,
ASS1, MAL, ABCC4, EMX2, TNFRSF11B, SORL1, SATB2, SELENBP1, FXR1, DIRAS3, IL17RB, KCNJ15, KL, BEX1, ABCG2, USP9Y, PCSK1N, ARG1, HBD, SLC1A1, TYRP1, XPO7, SHCBP1, RARRES1, PTK2B,
MRS2, STIMATE, FAM171A1, INHBA, TOMM20, TCTA, YPEL5, MSMO1, GLYAT, DPYS, MYB, KDM5D, ADAMTS1, CYP4A11, FAM149A, AOC1, SPA17, GMPR, PHIP, ANPEP, BAX, PDZK1, KCNJ16, IPO13, TRAPPC6A,
KNG1, PNMA8A, RIDA, DIO1, ALDH8A1, BAMBI, MSMB, SLC13A3, NME5, IVNS1ABP, FLI1, NT5E, PHLDA2, HIP1, SCGB1D2, COBL, RASGRP2, TIMM22, WT1, PCCB, ITGA4, AHSP, LTBP1, GYPC, GLDC,
HMGCS1, SCGB2A1, MAN1A1, CXCL12, ZNF165, EIF5, SLC14A1, SIGIRR, B4GALT6, GPR88, ASCL1, CACNA1A, EYA2, BBOX1, CDH1, BMP7, TENT5C, PELI1, UMOD, MFAP3L, PRUNE2, AZIN1, NEBL, PGAP3, LCN2,
NMRK1, CYBA, DAXX, CALB1, CCDC81, FAR2, PCYT2, CTBP2, IL6R, GBA3, MAMLD1, ACOX2, PECR, DHCR24, PROM1, QPRT, E2F2, BPGM, SMURF2, SLC12A1, SGPP1, IDI1, CSRP2, AMACR
